Organism: Homo sapiens
Source: Harmonizome dataset Tahoe Therapeutics Tahoe 100M Perturbation Atlas
Set type: drug perturbation
Association: gene-drug perturbation associations by differential expression of gene following drug perturbation
Measurement: gene expression by RNA-seq

Increased expression (100):
TSC22D2, ZNF292, ZFAND3, ENAH, CDC73, HNRNPU, CDH6, HSPD1, PGAP1, USP3, HSPA5, PUM1, ACTG1, UBR5, SEMA3A, HNRNPA2B1, HSP90AA1, PEG10, HDAC9, ADAM9, MRPS30, ANKRD33B, SEMA3C, WDR43, CSDE1,
EEF1A1, FBXO11, NCKAP1, RASAL2, THBS1, EEF1G, NACA, KIF5B, EEF2, DYRK1A, STRN3, RHEB, MKLN1, PDGFC, MARCHF6, RAI1, TAF1D, MB21D2, SFPQ, POTEF, SMURF2, RAD21, EMP1, UBE2D3, FNDC3B,
HSP90B1, FAM171B, CALR, RYBP, NAMPT, PUM2, GPC3, USP25, VAPA, TRA2A, NFAT5, FUBP1, YAP1, ANXA5, ZFR, CNOT4, PPM1B, ZC3H15, SF3B1, FUS, IGF1R, CITED2, IGF2BP2, ANXA2, MEMO1,
MAP4K5, APP, MATR3, BACH2, ARHGAP12, OLA1, CCNL1, KDM1A, BCLAF1, PICALM, EIF4G2, HSP90AB1, NFKBIA, TRIO, SLMAP, PPP4R1, NUCKS1, PHF3, TRIP12, ADGRL2, PDIA3, CORO1C, LHFPL6, ITGB1, NEK7

Decreased expression (100):
VIM, TMSB10, CADM2, GAPDH, ERBB4, CTNNA2, HCN1, IMMP2L, MBD5, MDK, RPS12, SNX6, PCLO, CUX1, CTNNA3, BMPR2, RPS6, CSMD3, RPL19, FTL, RPL31, PCDH9, CDH10, RPS3, RPL12,
NTM, TUBA1B, RPLP1, KTN1, NPAS3, PTMA, ZBTB20, RAD51B, RPS24, YBX1, RAB31, FOXP2, TANC2, STMN1, STAT3, RALGAPA1, PLEKHA5, GSE1, DOCK5, RPLP2, SF3B2, ZC3H12B, SCFD1, EIF4G3, SMC4,
APOE, PHIP, PPDPF, SSH2, ANKIB1, UBE2B, RPL35A, NCOA1, RPL10A, P4HA1, TUT4, NEBL, RBMS3, AHNAK, PPFIA1, SIPA1L3, NAP1L1, N4BP2L2, RPL32, NPEPPS, AKAP12, SUPT16H, WSB1, PHF21A, SQSTM1,
NXN, RPL27A, CDH4, ARHGAP5, TPM4, DHRSX, TPT1, RPS8, GOLGB1, NR2F1, DSTN, PRELID2, DMXL2, CBFA2T2, BABAM2, GBE1, MEIS2, EPHA5, NR3C1, AKT3, GOLGA4, UMAD1, PHF20, RPL23, XPO1

Gene list: Glycyrrhizic acid_NCI-H661
Glycyrrhizic acid perturbation in NCI-H661 cell line (Tahoe Therapeutics)
